linc1624 experiment 175
Mus musculus, LncRNA2Target, expression changes after lncRNA knockdown or overexpression

Genes that go up (111):
- Bmp8a (bone morphogenetic protein 8a)
- Zbtb37 (zinc finger and BTB domain containing 37)
- Gm5089 (predicted gene 5089)
- Dusp4 (dual specificity phosphatase 4)
- Ntrk1 (neurotrophic tyrosine kinase, receptor, type 1)
- Mga (MAX gene associated)
- Syt1 (synaptotagmin I)
- A330008L17Rik (RIKEN cDNA A330008L17 gene)
- Egr2 (early growth response 2)
- Gm8267 (predicted gene 8267)
- 2310057J18Rik (RIKEN cDNA 2310057J18 gene)
- Adamtsl2 (ADAMTS-like 2)
- Birc3 (baculoviral IAP repeat-containing 3)
- Il17rc (interleukin 17 receptor C)
- Il15ra (interleukin 15 receptor, alpha chain)
- Nrarp (Notch-regulated ankyrin repeat protein)
- AY074887 (cDNA sequence AY074887)
- Hapln4 (hyaluronan and proteoglycan link protein 4)
- Crot (carnitine O-octanoyltransferase)
- Tmem185a (transmembrane protein 185A)
- 1700009N14Rik (RIKEN cDNA 1700009N14 gene)
- Vmn1r172 (vomeronasal 1 receptor 172)
- Asz1 (ankyrin repeat, SAM and basic leucine zipper domain containing 1)
- Dll3 (delta like canonical Notch ligand 3)
- Tapbp (TAP binding protein)
- Rtl8c (retrotransposon Gag like 8C)
- Mnx1 (motor neuron and pancreas homeobox 1)
- Alox15 (arachidonate 15-lipoxygenase)
- Trdn (triadin)
- Alox12e (arachidonate lipoxygenase, epidermal)
- Parp10 (poly (ADP-ribose) polymerase family, member 10)
- Igfbp3 (insulin-like growth factor binding protein 3)
- 4930519G04Rik (RIKEN cDNA 4930519G04 gene)
- Mtmr4 (myotubularin related protein 4)
- Myh1 (myosin, heavy polypeptide 1, skeletal muscle, adult)
- Adcy2 (adenylate cyclase 2)
- Tnnc1 (troponin C, cardiac/slow skeletal)
- Pdlim4 (PDZ and LIM domain 4)
- Tcea3 (transcription elongation factor A (SII), 3)
- Palmd (palmdelphin)
- Fos (Fos proto-oncogene, AP-1 transcription factor subunit)
- Ctdsp1 (CTD small phosphatase 1)
- Hsph1 (heat shock 105kDa/110kDa protein 1)
- Phka1 (phosphorylase kinase alpha 1)
- Cyp7b1 (cytochrome P450, family 7, subfamily b, polypeptide 1)
- 6820402A03Rik (RIKEN cDNA 6820402A03 gene)
- Tapbpl (TAP binding protein-like)
- Dkk1 (dickkopf WNT signaling pathway inhibitor 1)
- Irf1 (interferon regulatory factor 1)
- Nipal2 (NIPA-like domain containing 2)
- Wnt6 (WNT family member 6)
- Or4x13 (olfactory receptor family 4 subfamily X member 13)
- Nrap (nebulin-related anchoring protein)
- Or8b4 (olfactory receptor family 8 subfamily B member 4)
- St8sia4 (ST8 alpha-N-acetyl-neuraminide alpha-2,8-sialyltransferase 4)
- Psmb8 (proteasome (prosome, macropain) subunit, beta type 8 (large multifunctional peptidase 7))
- Psme2 (proteasome (prosome, macropain) activator subunit 2 (PA28 beta))
- Psmb10 (proteasome (prosome, macropain) subunit, beta type 10)
- Tph1 (tryptophan hydroxylase 1)
- Parp8 (poly (ADP-ribose) polymerase family, member 8)
- Exoc3l2 (exocyst complex component 3-like 2)
- Tap2 (transporter 2, ATP-binding cassette, sub-family B (MDR/TAP))
- Klhl6 (kelch-like 6)
- Ifi35 (interferon-induced protein 35)
- Mfap4 (microfibrillar-associated protein 4)
- AY358078 (cDNA sequence AY358078)
- Mogat2 (monoacylglycerol O-acyltransferase 2)
- Csmd1 (CUB and Sushi multiple domains 1)
- Gbp2 (guanylate binding protein 2)
- Sox17 (SRY (sex determining region Y)-box 17)
- Nmi (N-myc (and STAT) interactor)
- Trim30a (tripartite motif-containing 30A)
- Fancd2os (Fancd2 opposite strand)
- Mzb1 (marginal zone B and B1 cell-specific protein 1)
- Tti2 (TELO2 interacting protein 2)
- C530005A16Rik (RIKEN cDNA C530005A16 gene)
- Cdx1 (caudal type homeobox 1)
- Arsi (arylsulfatase i)
- Prdm15 (PR domain containing 15)
- Gm19522 (predicted gene, 19522)
- Peg3 (paternally expressed 3)
- Cpxm2 (carboxypeptidase X, M14 family member 2)
- Evx1 (even-skipped homeobox 1)
- Glyat (glycine-N-acyltransferase)
- Pxn (paxillin)
- BC017158
- Nkd1 (naked cuticle 1)
- Ttc17 (tetratricopeptide repeat domain 17)
- Cacna1a (calcium channel, voltage-dependent, P/Q type, alpha 1A subunit)
- Sult1b1 (sulfotransferase family 1B, member 1)
- Fut10
- Isg20 (interferon-stimulated protein)
- Lcp1 (lymphocyte cytosolic protein 1)
- Nrxn1 (neurexin I)
- Fzd10 (frizzled class receptor 10)
- Gpr4 (G protein-coupled receptor 4)
- Rgs18 (regulator of G-protein signaling 18)
- Glb1l3 (galactosidase, beta 1 like 3)
- Gprc5c (G protein-coupled receptor, family C, group 5, member C)
- B3galnt2 (UDP-GalNAc:betaGlcNAc beta 1,3-galactosaminyltransferase, polypeptide 2)
- 1700088E04Rik (RIKEN cDNA 1700088E04 gene)
- B930036N10Rik (RIKEN cDNA B930036N10 gene)
- Cited1 (Cbp/p300-interacting transactivator with Glu/Asp-rich carboxy-terminal domain 1)
- Pdzk1ip1 (PDZK1 interacting protein 1)
- Fam184b (family with sequence similarity 184, member B)
- Madcam1 (mucosal vascular addressin cell adhesion molecule 1)
- Sbsn (suprabasin)
- Ms4a4d (membrane-spanning 4-domains, subfamily A, member 4D)
- Alpk2 (alpha-kinase 2)
- Tmem163 (transmembrane protein 163)
- Fbxl14 (F-box and leucine-rich repeat protein 14)

Genes that go down (22):
- Csad (cysteine sulfinic acid decarboxylase)
- Dtymk (deoxythymidylate kinase)
- Echs1 (enoyl Coenzyme A hydratase, short chain, 1, mitochondrial)
- Erlin2 (ER lipid raft associated 2)
- Etfrf1 (electron transfer flavoprotein regulatory factor 1)
- Gnpda1 (glucosamine-6-phosphate deaminase 1)
- Isca1 (iron-sulfur cluster assembly 1)
- Mael (maelstrom spermatogenic transposon silencer)
- Mtfp1 (mitochondrial fission process 1)
- Plk3 (polo like kinase 3)
- Polr3f (polymerase (RNA) III (DNA directed) polypeptide F)
- Prkar1a (protein kinase, cAMP dependent regulatory, type I, alpha)
- Pxmp4 (peroxisomal membrane protein 4)
- Rhebl1 (Ras homolog enriched in brain like 1)
- Smc5 (structural maintenance of chromosomes 5)
- Stx12 (syntaxin 12)
- Syap1 (synapse associated protein 1)
- Tbc1d22a (TBC1 domain family, member 22a)
- Tfdp2 (transcription factor Dp 2)
- Twf1 (twinfilin actin binding protein 1)
- Vps26a (VPS26 retromer complex component A)
- Wdr1 (WD repeat domain 1)
